# BRD-A11929187_-666_HA1E_6.0_h_10.0_um

Organism: Homo sapiens
Source: Harmonizome dataset LINCS L1000 CMAP Signatures of Differentially Expressed Genes for Small Molecules
Set type: small molecule perturbation
Association: gene-small molecule associations by differential expression of gene following small molecule perturbation
Measurement: gene expression by L1000 assay

Increased expression (61):
- HLA-DQB1 (major histocompatibility complex, class II, DQ beta 1)
- CLDN3 (claudin 3)
- ISOC1 (isochorismatase domain containing 1)
- CPA3 (carboxypeptidase A3)
- TRIB3 (tribbles pseudokinase 3)
- RUBCNL (rubicon like autophagy enhancer)
- JCHAIN (joining chain of multimeric IgA and IgM)
- TCF4 (transcription factor 4)
- SMAD1 (SMAD family member 1)
- MME (membrane metalloendopeptidase)
- AZGP1 (alpha-2-glycoprotein 1, zinc-binding)
- SDC1 (syndecan 1)
- EPN2 (epsin 2)
- DACH1 (dachshund family transcription factor 1)
- OSBPL10 (oxysterol binding protein like 10)
- PDGFRA (platelet derived growth factor receptor alpha)
- DENND1B (DENN domain containing 1B)
- NPTX2 (neuronal pentraxin 2)
- VEGFA (vascular endothelial growth factor A)
- RGCC (regulator of cell cycle)
- LMO3 (LIM domain only 3)
- JAG1 (jagged canonical Notch ligand 1)
- MSMB (microseminoprotein beta)
- CHI3L1 (chitinase 3 like 1)
- MTSS1 (MTSS I-BAR domain containing 1)
- PPOX (protoporphyrinogen oxidase)
- LDOC1 (LDOC1 regulator of NFKB signaling)
- ARHGEF4 (Rho guanine nucleotide exchange factor 4)
- A2M (alpha-2-macroglobulin)
- SOX11 (SRY-box transcription factor 11)
- ID4 (inhibitor of DNA binding 4)
- PTN (pleiotrophin)
- CLGN (calmegin)
- SLC38A1 (solute carrier family 38 member 1)
- PTGS1 (prostaglandin-endoperoxide synthase 1)
- COXFA4L2 (cytochrome c oxidase hypoxia associated subunit FA4L2)
- RGS5 (regulator of G protein signaling 5)
- TFAP2A (transcription factor AP-2 alpha)
- XIST (X inactive specific transcript)
- LUM (lumican)
- PLIN2 (perilipin 2)
- SCGB2A1 (secretoglobin family 2A member 1)
- TPPP3 (tubulin polymerization promoting protein family member 3)
- TACC2 (transforming acidic coiled-coil containing protein 2)
- IPO13 (importin 13)
- CDH1 (cadherin 1)
- SORBS1 (sorbin and SH3 domain containing 1)
- DCN (decorin)
- EGLN3 (egl-9 family hypoxia inducible factor 3)
- SERPINB5 (serpin family B member 5)
- CD24 (CD24 molecule)
- BTBD3 (BTB domain containing 3)
- MMP2 (matrix metallopeptidase 2)
- NOL3 (nucleolar protein 3)
- SHB (SH2 domain containing adaptor protein B)
- KRT23 (keratin 23)
- FCER1A (Fc epsilon receptor Ia)
- CA2 (carbonic anhydrase 2)
- 1060P11.3
- PELI1 (pellino E3 ubiquitin protein ligase 1)
- CHAC1 (ChaC glutathione specific gamma-glutamylcyclotransferase 1)

Decreased expression (41):
ANXA6, FOLR1, STXBP2, BID, RCN1, TCIM, NID2, VCAN, ARL6IP5, REEP5, KRT7, RPL38, RARRES1, CXCL8, PTGER4, RAD23B, GOLM1, PSMD3, HOXA5, RNF167, PAN2, IKZF1, PLAGL1, EMP3, LAMB1,
DAPK1, RPS11, FLNA, SKAP2, TCN1, CD99, ADH5, RPL27A, PROM1, CSGALNACT1, SRSF6, TNFAIP2, SLC16A3, RPL37A, TBC1D4, TGFBI
